# SHC1

Organism: Homo sapiens
Source: Harmonizome dataset CM4AI KOLF21J CRISPRi Gene Perturbation Atlas
Set type: gene perturbation
Association: gene-gene perturbation associations by differential expression of gene A following perturbation of gene B
Measurement: gene expression by RNA-seq

SHC (Src homology 2 domain containing) transforming protein 1. This gene encodes three main isoforms that differ in activities and subcellular location. While all three are adapter proteins in signal transduction pathways, the longest (p66Shc) may be involved in regulating life span and the effects of reactive oxygen species. The other two isoforms, p52Shc and p46Shc, link activated receptor tyrosine kinases to the Ras pathway by recruitment of the GRB2/SOS complex. p66Shc is not involved in Ras activation. Unlike the other two isoforms, p46Shc is targeted to the mitochondrial matrix. Several transcript variants encoding different isoforms have been found for this gene. [provided by RefSeq, Feb 2011] (NCBI Entrez Gene Database, 6464)

Increased expression (241):
OR4N2, ZEB2, PDIA2, UPB1, PEAR1, SGPP2, GSTM5, SSMEM1, SPINT3, ALPK2, HCRTR2, TNFRSF6B, PPBP, ENTHD1, RS1, FAM3D, ZNF99, OR5P3, HLX, CCKAR, NYAP2, FGF23, SLC6A4, VWA5B2, FAM221B,
GMFG, HMX1, AIPL1, LVRN, SLC22A9, PCDHGA12, NR2F2, TRAF1, MEIG1, PRG2, DBH, CYP27B1, CLEC14A, MRC1, OR2AJ1, LCN12, SMIM5, LGI1, HBM, CRYGA, TMCO5A, PRDM13, PTGS1, LGALS4, IRX1,
LOC124906892, CALHM5, CCDC198, SLURP2, DERPC, STING1, H2BC1, SLC7A13, CLDN14, CLDN16, AANAT, CFAP206, H2AC1, ARMH2, SPATA31G1, CIMAP2, OR56B2, NOTCH2NLB, LOC122526780, MDFIC2, SMIM45, GREP1, C20orf204, H3C3, PNLIPRP2,
RD3, C6orf118, KLRF1, SLAMF1, MYH13, TLR8, OVOL3, MSX2, MSX1, CD79A, MEOX1, RASAL3, TUBB2B, PIWIL1, FIMP1, PKD2L1, TFF2, GC, SDR16C5, GPR83, ZAR1L, LRRC71, SASH3, CLDN22, LIX1,
CLEC7A, HBP1, WFDC9, HMGCS2, HOXD3, KCNF1, CBX8, IRGM, SNX31, IFNL4, AGXT2, ANKRD61, CTAGE9, TIGIT, MBOAT4, KRT3, ENDOU, C18orf63, GP5, ZNF541, POF1B, KLHL1, HHATL, LMOD3, TEKT2,
CYP26B1, OR13G1, NKX6-1, NKX6-2, CFI, OTP, HPGDS, ETV3L, MB, OR52N5, EIF4E1B, NCR3, NOBOX, HRCT1, COL6A5, CALR3, LY96, ITGB7, CRYBA4, AGAP2, DLX2, LYZ, IBSP, CFB, RHAG,
SLCO1C1, ALLC, CMPK2, NUTM2A, RNF148, DAND5, PIK3C2G, THEM5, PTCRA, ROM1, TRPM2, COL22A1, CEACAM20, DMTN, NEUROD2, POTEI, KRT15, NRGN, IL13RA2, ZMYND15, GPRC5A, PIH1D2, ANKH, PRH2, SNCA,
RINT1, MRPL12, TPO, THAP6, CACNA1F, TBCK, ZFP36, PCDH10, UNC5C, SLC2A8, CWC25, CALCRL, C3orf70, ALG6, ADH4, IKZF5, WARS1, SACM1L, BROX, NACC1, ATG4C, CEND1, TOR1B, ZNF318, MACC1,
CRIM1, CCDC196, GLYATL3, ACP7, N4BP2L2, PM20D2, ANKRD42, ATP6V1C2, ZNF492, PLCD4, NXPH3, NFE2, AP3S1, CD19, RAB3IL1, CLASRP, BIN2, APLN, GNRH1, HSPB6, UBE2QL1, LHFPL6, TMEM101, SH3RF1, SPATA18,
NCAPD3, YBEY, MTFR1L, ARHGAP12, FYTTD1, ZBTB3, MBTPS1, SLC43A2, DIPK2A, RPUSD4, SS18, TMEM272, EFCAB13, CA2, THUMPD3, MYO15B

Decreased expression (135):
FER1L6 LRRC69 RNF39 ASCL5 CRB1 PP2D1 SPDYE2B DNAJB7 SYTL3 NPAS2 ZNF534 PLGLB1 GATA4 ZMYND12 GLIPR1L2 PTGER2 F7 SLC6A18 LURAP1L TSSK6 INSYN1 TMEM100 ARHGEF38 GUF1 PRRT1
C10orf67 C19orf38 RBM4 UNC45B MYOT ITGBL1 KCNA2 WFDC8 FCRLB XAB2 MAMLD1 SMIM36 NBN DDHD1 SIGLEC15 EFCAB12 CEBPA NLRC3 ZNF703 RAD21L1 ANKRD65 HEY1 C2CD4D OR52N2 SREBF1
WDR5B C11orf52 BMS1 NOVA2 CCNA2 PPM1L ZCCHC4 TDG MYORG HNMT MFSD8 RASA4B C1orf116 TBC1D32 HJV FAM86B2 PRKD1 CYP2J2 SRP72 ARPIN FBXL18 UQCR11 COL8A1 CTNND2 AP5S1
RPL7L1 TBXAS1 MCF2L EIF2S1 RACGAP1 RCAN1 ZNF540 ZNF471 MAPK15 CRBN DGKH XRCC2 SDHAF4 ZNF593 SMN1 HAX1 SPATC1 NME5 ETNK1 RHEBL1 PTPN14 PLEKHG4 SEMA3G KLK14 DIP2B
NIP7 TRIM35 CLDN6 PSMD6 BBX TPCN2 CAMK2N2 RAB40B PPP2R1A ECT2 FOXL2 NTSR1 PGP MED19 SHC1 PUS7 IL15RA SORT1 DYNC1LI2 SPDYE21 EIF4E2 STC2 DNTTIP1 STMP1 CCDC59
OCLN NFATC4 WASHC2A NIT2 PLSCR3 FAH PIGW YAP1 ZNF20 ATP5IF1
